Organism: Homo sapiens
Source: Enrichr library LINCS L1000 Chem Pert
Set type: genes differentially expressed after treatment with a drug or compound
Resource: https://clue.io/

Up-regulated or higher (66):
ABCD3 ACAA2 ADH5 ADRB3 ALMS1 APOC4 ARFIP1 ARHGAP32 ARID5B ASCL1 ASF1B ASGR2 AURKA BTBD2 BUB1 C11orf71 CCDC59 CD33 CSK DCAF6 DCP1A DHRS12 DIAPH1 DNASE2 ENPP1
ERG28 FGFR4 FZD7 GFAP GLP2R GOLGA1 HNRNPL IGFBP1 IGFBP2 INSL6 ITGA8 ITGB5 KDM3A KIR3DL1 LAP3 LGI1 MFSD1 NFIB NPHP4 NPM1 PAQR4 PATJ PDGFA PDIA6 PRCP
RARB RASA1 REEP4 SLC27A3 SLC5A6 SMYD3 TANC2 TIPARP TM6SF1 TMEM106C TRIM13 UGGT1 ZNF451 ZNF821 ZNF83 ZNF862

Down-regulated or lower (79):
AAK1, ADD3, ALX3, ANK2, ANO1, ANO2, APOA1, AQP1, ASS1, ATP2A3, ATP5F1D, ATP6V0C, BAG3, BBIP1, BIRC3, BRD3OS, CACNA1A, CAPG, CAPZB, CARMIL1, CDC45, CEND1, CHD5, CRY2, DBH,
DENND3, DNAJC15, DNTTIP2, DOCK6, DTNA, EIF4B, ENDOU, FAM131B, FBXO7, FSD1, GABRP, GATA1, GDPD5, GRID2, GTF2E2, GYG2, HAVCR1, HUS1, INPP5D, ITGA2B, ITGB2, KCNA6, KCNK5, KNL1, KRT5,
LHCGR, MAP2K2, MCFD2, MEIS3P1, MTMR7, NBR1, NCR3, NR3C1, NR3C2, NUSAP1, PCMT1, PLSCR1, PPID, PPP2R5D, PRAF2, PTPN6, PYY, SNHG20, TFDP1, TOP2A, TRMT5, WASHC3, XBP1, ZNF783, ZNF787,
ZNF79, ZNHIT2, ZNHIT3, ZNHIT6

Set: CPC020 A549 6H-moban-10.0
